Set: Genes Changed In Cerebellum Of ATXN1[82Q] Vs WT Mice GSE108255
Species: Homo sapiens
Database: Enrichr library HDSigDB Human 2021
Study: GSE108255
Set type: gene signatures collected for Huntington's disease research
Resource: https://www.hdinhd.org/

Genes (578):
ADAM23, ADAMTS20, ADAMTS9, ADCY1, ADCYAP1, ADGB, ADGRE1, ADGRG1, ADGRV1, ADPRHL1, ADRA2A, AEBP1, AGFG2, AGT, AIF1, AKAIN1, ALDOC, ANKRD33B, ANKS1B, ANO3, ANXA2, ANXA2P2, APLNR, APOC1, APOE,
AQP4, ARHGAP26, ARHGAP31, ARHGAP36, ARHGAP45, ARHGAP5, ARHGEF3, ARHGEF33, ARID5A, ARMH4, ARPC1B, ASB4, ASPG, ASPH, ATL2, ATP2A2, ATP2A3, ATP2B2, ATP6AP1L, B3GNT5, B4GALNT3, BASP1, BCAR1, BCL11A, BCL2A1,
BDNF, BEAN1, BICC1, BLNK, BMF, BMP4, BMP6, BMP8A, BMP8B, BMPER, C1QA, C1QB, C1QC, C3, C3AR1, C4A, C4B, C4B_2, CA7, CA8, CA9, CABP2, CACNA1G, CACNB2, CALB1,
CALB2, CALHM2, CALM2, CALM3, CAMK2A, CAMK4, CAPN3, CASP3, CASQ2, CASTOR1, CCDC121, CCDC3, CCDC80, CCK, CCL15, CCL18, CCL23, CCL3, CCL3L1, CCL3L3, CCN5, CCNO, CCR9, CD109, CD14,
CD28, CD300C, CD37, CD44, CD52, CD63, CD68, CD70, CD74, CD84, CD86, CDC20, CDR1, CEBPA, CELSR1, CEMIP, CEP126, CEP72, CEP76, CERK, CFAP161, CFAP251, CFAP57, CH25H, CHN2,
CHRDL1, CHST7, CHST8, CLEC7A, CLMN, CLSTN2, CLU, CMBL, CMYA5, CNKSR1, CNMD, CNTN3, CNTNAP4, CNTNAP5, COCH, COL16A1, COL18A1, COL1A1, COL1A2, COL26A1, COL3A1, COL5A1, COL6A2, COLEC10, COLQ,
CORIN, COX4I2, COX6B2, CPEB1, CPNE6, CPSF4L, CPXM2, CREB5, CREG1, CSF1R, CSF2RA, CSF2RB, CSF3R, CST3, CST7, CTSH, CTSS, CX3CR1, CXCL16, CYTH3, DAB2, DAGLA, DAP, DBNDD1, DCDC2,
DCHS1, DCN, DEFB136, DGKG, DGKH, DGKZ, DLG2, DNAH10, DNAH2, DNAH3, DNAH5, DNER, DOC2B, DOCK2, DOCK8, DPP10, DPY19L3, DUSP4, DYRK3, EBF2, ECEL1, EFEMP1, EPOR, EPS8L2, ERG28,
ERP29, ESPN, ETV1, ETV4, FAM107B, FAM131B, FAM163B, FAM174B, FAM184B, FAM222A, FAM78B, FAR2, FBLN7, FBXL22, FCER1G, FCGR2A, FCGR2B, FCGR2C, FCRL2, FGD2, FGD3, FGF11, FGF7, FGFBP1, FLNC,
FMOD, FOXS1, FRMPD3, FSTL1, FUT2, FUT2BP, FYB1, FZD2, FZD9, GABBR1, GABBR2, GAL3ST3, GALR1, GARNL3, GAS7, GBP1, GBP2, GBP3, GCHFR, GCNT4, GDF11, GDPD2, GFAP, GNAO1, GNG13,
GNG4, GP1BB, GPAT2, GPC3, GPR183, GPR26, GPR34, GPR63, GRID2, GRID2IP, GRIK1, H2AC18, H2AC19, HAVCR2, HES3, HEXB, HK2, HLA-DQA1, HLA-DQA2, HMCN1, HOMER3, HPCAL1, HPGDS, HRH3, HRK,
HROB, HS3ST2, HS3ST3A1, HS3ST3B1, HS3ST4, HTR1B, ICMT, ICOSLG, ID2, ID3, IER5L, IFIT3, IFITM1, IFITM2, IFITM3, IGF1, IGFBP4, IGFBP5, IGSF10, IL20RB, IL22, INPP4A, INPP5A, INSYN1, IPCEF1,
IRF8, ITGAX, ITGB1BP1, ITGB2, ITPKA, ITPR1, JAML, JUN, KALRN, KCNA6, KCNAB1, KCNC3, KCNG4, KCNH3, KCNIP1, KCNIP4, KCNK10, KCNMA1, KCNMB1, KCNMB4, KCNS3, KCNV2, KCTD12, KIAA2012, KITLG,
KSR2, LAG3, LAMC2, LAPTM5, LARGE1, LCP1, LDB2, LDOC1, LGALS9, LGALS9B, LGALS9C, LHPP, LHX1, LHX5, LINGO3, LIX1, LPL, LRP8, LRRC32, LRRC36, LRRC71, LRRFIP1, LRRTM3, LUM, LY86,
LY9, LYN, LYZ, MAFB, MAMDC2, MAP3K20, MDFI, MEGF6, MEX3A, MGAT5B, MICOS10-NBL1, MILR1, MLPH, MLXIPL, MMP12, MORN3, MPEG1, MPRIP, MPZL3, MRC1, MROH7, MS4A6A, MS4A6E, MSLNL, MTSS1,
MXRA7, MYCL, MYCLP1, MYO10, MYO15A, MYO1F, MYOC, NAB2, NAIP, NBL1, NCALD, NCKAP1L, NECAB3, NEK2, NELL1, NEXN, NGEF, NLRP10, NNAT, NOG, NPR1, NPTX1, NPTXR, NPY, NR0B2,
NSG1, NTNG2, NUF2, OASL2P, OLFM3, OLFM4, OLFML3, OPN3, OSTN, OTOA, P2RY6, PADI2, PAMR1, PCDH20, PCDHAC1, PCP2, PCP4, PCSK6, PDE1B, PDE5A, PDE9A, PDLIM1, PHLDB2, PHYHD1, PI15,
PIK3C2G, PKP3, PLCB3, PLD4, PLEKHD1, PLP2, PLPP6, PLPPR5, PLXDC1, PNMA2, POLR3K, POSTN, PPM1J, PPP1R16B, PPP1R17, PPP4R4, PRKCG, PRKG1, PRMT8, PROKR2, PSD2, PTCHD4, PTPN6, PTPRC, PTPRM,
PTPRR, RAB3D, RAC2, RAG1, RARRES2, RASAL1, RASAL3, RASL11B, RASSF9, RBFOX1, RCSD1, RD3L, RDH11, REEP2, RGS11, RGS8, RHOBTB2, RMDN3, RNF19B, RORA, RORC, RSPO3, RTEL1, RTL5, SAMD8,
SATB2, SAXO4, SBK1, SCN3B, SCN7A, SDK1, SELENOS, SEMA7A, SEPTIN11, SERPIND1, SH2D4B, SHANK2, SHISA6, SLC11A1, SLC14A2, SLC15A3, SLC16A14, SLC16A6, SLC17A8, SLC1A6, SLC20A1, SLC22A6, SLC38A8, SLC41A3, SLC4A1,
SLC5A1, SLC5A5, SLC7A11, SLC9A2, SLC9A3, SLITRK4, SMIM1, SMPX, SPAG5, SPI1, SPNS2, SPRY3, SPTBN2, SPTSSB, SREBF1, SRL, ST18, ST8SIA2, STAB1, STAC, STAP2, STIL, STK17B, STMND1, STRIP2,
STRN3, STX1A, SYBU, SYCP1, SYT6, TAFA2, TAFA3, TCEAL7, TENM2, TEX261, TGFBR2, TIMP1, TLR2, TLR7, TMEM176A, TMEM179, TMEM200B, TMIE, TMPRSS2, TNC, TNFRSF11B, TNFRSF1A, TOX2, TPM2, TRABD2B,
TRAPPC5, TREM2, TRIM62, TRPC3, TSPAN11, TTLL5, TUBA8, TYROBP, UBASH3B, UNC93B1, UTS2, VAV1, VSTM4, WASHC2A, WASHC2C, WIZ, WNT3, WNT4, WSB2, XK, YWHAH, ZBTB46, ZCCHC12, ZCCHC18, ZDHHC14,
ZFHX3, ZFP92, ZNF385C
